FIPI HCl
Homo sapiens, Harmonizome dataset DeepCoverMOA Drug Mechanisms of Action

Link: https://pubchem.ncbi.nlm.nih.gov/compound/16739265
Set type: drug perturbation
Association: gene-small molecule associations by differential expression of gene following small molecule perturbation
Measurement: protein expression by mass spectrometry

High expression (100):
- CCDC127 (coiled-coil domain containing 127)
- NDFIP1 (Nedd4 family interacting protein 1)
- NCOA4 (nuclear receptor coactivator 4)
- APOB (apolipoprotein B)
- TMT1A (thiol methyltransferase 1A)
- MOB3A (MOB kinase activator 3A)
- CD63 (CD63 molecule)
- PFKFB1 (6-phosphofructo-2-kinase/fructose-2,6-biphosphatase 1)
- NDFIP2 (Nedd4 family interacting protein 2)
- NBR1 (NBR1 autophagy cargo receptor)
- TMEM59 (transmembrane protein 59)
- EEF1A1 (eukaryotic translation elongation factor 1 alpha 1)
- UNC80 (unc-80 subunit of NALCN channel complex)
- ADGRF1 (adhesion G protein-coupled receptor F1)
- FGFBP1 (fibroblast growth factor binding protein 1)
- FDFT1 (farnesyl-diphosphate farnesyltransferase 1)
- GDF15 (growth differentiation factor 15)
- SQSTM1 (sequestosome 1)
- IFITM3 (interferon induced transmembrane protein 3)
- HMGCS1 (3-hydroxy-3-methylglutaryl-CoA synthase 1)
- ABCA13 (ATP binding cassette subfamily A member 13)
- LRP10 (LDL receptor related protein 10)
- MAP3K9 (mitogen-activated protein kinase kinase kinase 9)
- TAX1BP1 (Tax1 binding protein 1)
- MBOAT2 (membrane bound glycerophospholipid O-acyltransferase 2)
- TMEM200A (transmembrane protein 200A)
- OPTN (optineurin)
- ZRSR2 (zinc finger CCCH-type, RNA binding motif and serine/arginine rich 2)
- PXDN (peroxidasin)
- CYP51A1 (cytochrome P450 family 51 subfamily A member 1)
- ABLIM2 (actin binding LIM protein family member 2)
- MSMO1 (methylsterol monooxygenase 1)
- UBE2G2 (ubiquitin conjugating enzyme E2 G2)
- ALDH1A3 (aldehyde dehydrogenase 1 family member A3)
- NDRG1 (N-myc downstream regulated 1)
- ALPK3 (alpha kinase 3)
- PRSS8 (serine protease 8)
- HPCAL1 (hippocalcin like 1)
- MCRIP1 (MAPK regulated corepressor interacting protein 1)
- TNFRSF10D (TNF receptor superfamily member 10d)
- RHOB (ras homolog family member B)
- IFNGR1 (interferon gamma receptor 1)
- APOE (apolipoprotein E)
- OTUB2 (OTU deubiquitinase, ubiquitin aldehyde binding 2)
- PARP9 (poly(ADP-ribose) polymerase family member 9)
- MTUS2 (microtubule associated scaffold protein 2)
- RPS27A (ribosomal protein S27a)
- FN1 (fibronectin 1)
- ELF3 (E74 like ETS transcription factor 3)
- SUPT4H1 (SPT4 homolog, DSIF elongation factor subunit)
- IDI1 (isopentenyl-diphosphate delta isomerase 1)
- SERPINC1 (serpin family C member 1)
- BTBD3 (BTB domain containing 3)
- TAF1B (TATA-box binding protein associated factor, RNA polymerase I subunit B)
- GTSF1 (gametocyte specific factor 1)
- ERO1B (endoplasmic reticulum oxidoreductase 1 beta)
- CASKIN1 (CASK interacting protein 1)
- TICRR (TOPBP1 interacting checkpoint and replication regulator)
- PRAG1 (PEAK1 related, kinase-activating pseudokinase 1)
- ZFP36L1 (ZFP36 like 1 zinc finger CCCH-type)
- UBN1 (ubinuclein 1)
- SLC1A1 (solute carrier family 1 member 1)
- APOL2 (apolipoprotein L2)
- TPM4 (tropomyosin 4)
- TTLL4 (tubulin tyrosine ligase like 4)
- SDCBP (syndecan binding protein)
- ABLIM3 (actin binding LIM protein family member 3)
- NPM3 (nucleophosmin/nucleoplasmin 3)
- RNF149 (ring finger protein 149)
- MACIR (macrophage immunometabolism regulator)
- ZFP90 (ZFP90 zinc finger protein)
- DBI (diazepam binding inhibitor, acyl-CoA binding protein)
- ATOX1 (antioxidant 1 copper chaperone)
- KDM3A (lysine demethylase 3A)
- ALDOC (aldolase, fructose-bisphosphate C)
- LAMA3 (laminin subunit alpha 3)
- RIPOR1 (RHO family interacting cell polarization regulator 1)
- MYO3A (myosin IIIA)
- RAB6B (RAB6B, member RAS oncogene family)
- KHNYN (KH and NYN domain containing)
- PLPP2 (phospholipid phosphatase 2)
- WNT16 (Wnt family member 16)
- ITM2C (integral membrane protein 2C)
- KDM5B (lysine demethylase 5B)
- TRIP4 (thyroid hormone receptor interactor 4)
- FBXL17 (F-box and leucine rich repeat protein 17)
- RBMS1 (RNA binding motif single stranded interacting protein 1)
- KDELR2 (KDEL endoplasmic reticulum protein retention receptor 2)
- CKS1B (CDC28 protein kinase regulatory subunit 1B)
- TMEM263 (transmembrane protein 263)
- GNA13 (G protein subunit alpha 13)
- BRCA2 (BRCA2 DNA repair associated)
- CACNA2D2 (calcium voltage-gated channel auxiliary subunit alpha2delta 2)
- DHRS3 (dehydrogenase/reductase 3)
- SEMA7A (semaphorin 7A (JohnMiltonHagen blood group))
- SMAD3 (SMAD family member 3)
- TGFB1I1 (transforming growth factor beta 1 induced transcript 1)
- SERINC3 (serine incorporator 3)
- RAB27B (RAB27B, member RAS oncogene family)
- CDKN1A (cyclin dependent kinase inhibitor 1A)

Low expression (100):
PIP5K1A, KMT2B, TEN1, GPR161, AHR, ADCY10, FAM13A, MARCHF7, EME1, RXYLT1, FAM161A, RUNDC1, TOB2, ZC3H12C, ARID3A, TENT5A, ZIC2, ATP7A, COX10, DUSP6, ODC1, CLUH, TMPPE, NEBL, CEP295,
SELENBP1, PAQR4, KLHL18, SBF2, UBIAD1, ASAH1, GALNT5, DOHH, ACTR1B, ZNF267, MYC, GABRQ, SLC39A14, CEP128, TRIM13, FBXO4, ERCC8, NAA20, ZNF217, FBXO33, ZBTB9, VSIR, TAF11, STK17A, ELK1,
BAK1, TSEN15, HNRNPK, ALG14, GNPTAB, SIDT2, YBX3, COQ9, SNTA1, SLC1A3, BCAM, ARHGEF3, CCDC82, SLC43A3, PEX5, SPC24, ALDH3B1, HECA, USF1, MAST1, DAB2IP, ATXN7L3B, PACS2, ANK2, ZNF526,
PKD2, TMEM160, PACC1, HMGCR, ZC4H2, ZNF367, ZNF286B, GPD1, RARA, CCN1, KIF18B, CNOT6, SNAP47, SEZ6L2, RASSF1, PPP2CA, NTSR1, ZBTB20, MCM8, PSMB10, PPRC1, PRKCQ, FSIP2, RNF145, F3
